Gene set: ENTREP3
Species: Homo sapiens
Database: Harmonizome dataset LINCS L1000 CMAP CRISPR Knockout Consensus Signatures
Description: endosomal transmembrane epsin interactor 3 (NCBI Entrez Gene Database, 10712)
Link: https://ncbi.nlm.nih.gov/gene/10712
Set type: gene perturbation
Association: gene-gene associations by differential expression of gene A following perturbation of gene B
Measurement: gene expression by L1000 assay

Increased expression (250):
XIC, IFI27, DNAJA3, IFIT1, IFI44L, MX1, ISG15, EGR2, IFI44, GNAS, MCL1, BCAT1, IFIT3, ITGA6, ZNF281, STAT3, OAS2, FEZ1, IFIH1, F2RL1, KLK10, EGR1, CA2, CTTN, TNFRSF10B,
ANXA3, RBMS1, RELB, TAGLN2, S100A10, CFI, IFI6, DKK1, PSAT1, AK4, KLF6, ZMAT3, MT2A, RSAD2, TRIM22, KLF7, SMC1A, EXOC5, LYPD1, ASAP1, NRN1, MVP, IFITM1, CXCL10, HOMER1,
OAS3, HSPD1, PDZD2, SAMD9, GAB2, DDX21, MYO1C, SP110, RIGI, PHLDA1, PFKP, GBP1, PMAIP1, GRAMD2B, LAMP3, IL6ST, NFKBIA, MX2, XPO7, ACKR3, RPS6KA3, HSP90AA1, ERAP2, LAPTM4B, OPTN,
LGALS3BP, DNAJA1, CEMIP, NIBAN1, CADM1, ATF3, TNFSF4, EGR3, CDKN1A, TNFSF10, PEA15, BCL3, HACD3, OXTR, ADM, IRF7, BTG3, DHRS2, TUBB2B, CCL14, PTHLH, TREM1, FOXD1, DAPK1, FOXO1,
RUNX1, PRNP, NRBF2, ITPKB, EGFL6, HMOX1, MSLN, NAB1, XAF1, SFTPB, RNF167, SPATS2L, LAMB3, CRK, MAP1LC3B, TSPAN8, EDN1, MYO1B, PSMA7, SLC2A1, MTUS1, STC2, MAGEA4, CXCL2, TOX,
OAS1, DOK5, SDC4, ADO, VCL, TM4SF1, FZD6, KPNB1, WARS1, KLF9, YIPF5, STK38L, IFI16, ALDH18A1, COL8A1, DEFB1, AQP1, UBE2H, JUNB, CNOT4, LAMC2, IL1A, RGCC, SELL, SRPX2,
KLK7, MECOM, ANO1, CLIC5, F2R, STAT1, USP18, MINDY2, PSMD4, AQP3, ASH2L, DCTN4, AREG, SP100, NBPF10, ELF1, ATF6, CSNK1A1, SH3GLB1, CALB1, YTHDF1, SCAMP1, FGF1, PIEZO2, ELL2,
GADD45B, ATF4, CD93, OSBPL2, YIPF6, DCBLD2, WDR1, YAP1, ADAM12, CXCL8, SLC16A1, ANXA1, CPD, HMOX2, KRT17, SIRT3, ADAM10, TJP2, ME2, WIPI1, SET, IARS1, CCDC6, SARS1, IL36G,
GPR137B, IGF2BP3, GBP2, HERC6, ADAR, C5AR1, CXCR4, NUDT21, B2M, ERAP1, MAN2A1, NCF2, NOLC1, TAP1, GNA13, FZD3, HEY1, MT1HL1, CDH2, PNMA2, DRAM1, FLNB, TACSTD2, PMP2, ZBED2,
SPP1, IRF9, BAALC, FKBP14, SMAD3, IL32, AKAP12, KLF4, PFKFB3, SP140L, AOPEP, ELOVL2, PAWR, IL2RA, SLC35G2, ADGRL2, STOM, EIF2S3, RASSF2, ERGIC2, OSMR, IGF2BP2, GABARAPL1, UBXN7, BFAR

Decreased expression (249):
RPS4Y1, KDM5D, MAP7, EIF1AY, TPSAB1, TMEM158, FASN, DES, SLC5A6, TFF1, APOD, DDX3Y, NPY, SORBS2, PLA2G2A, PRKAR2B, RARRES1, ISYNA1, TFF3, DEGS1, CCL19, SERPINF1, DLK1, PDLIM3, MLPH,
CFD, OLFM4, MAP3K5, JCHAIN, LDOC1, KRT19, GPX3, IPO13, COG7, PROM1, SPON2, MB, CDC20, VPREB3, AKR7A2, CHRDL1, NVL, LCN2, GALC, OLFM1, PYCARD, XYLT1, MYH11, DPYSL2, NPTX2,
S100A9, PPP1R1A, PFKM, CRISP3, KLK3, CRYM, COL6A2, TNNT1, LMOD1, PLK1, CNN1, RPA3, KIAA0930, TOX3, TSPAN12, TBX3, TECR, AKAP8, SH3BGRL, PLA2G7, EFHD2, GLB1L2, HMGB2, SDC1, DCT,
ADAMDEC1, PAN2, TSPAN4, SLC1A1, NEK2, ACTG2, S100A8, KLK2, P4HTM, ATP6V1D, GNA11, LYZ, PLN, TRAPPC2L, PRKACB, TGM2, PAX5, DGKZ, CNPY3, DCXR, PLPP3, SKIC2, STEAP1, LXN, CHGA,
STC1, RDH11, REG1B, AKR1B1, BCL11A, CSTA, RAB25, CD8A, CXCL9, ACTA1, CCL21, TENT5C, ZBTB18, LTBP4, CLEC10A, HLA-DQA1, PCOLCE2, ACP3, ITGB3BP, NPRL2, CPA3, RAPSN, AMH, OSBPL8, TNNI2,
LSR, RTN3, CLCA4, TTN, FIS1, TMEM14B, FXYD2, TRIB2, USP9Y, FRZB, ABCB6, CHAC1, SUV39H1, CD52, TMEM106C, PDZRN3, GREM1, MUC2, CCNB2, DKFZP586I1420, SLC37A4, ALDH3A1, NID2, ASRGL1, TARDBP,
DCAF15, TM7SF2, TUBA1A, EML3, CLEC11A, INSIG1, NKG7, GPX1, P3H2, INSM1, LBR, HSPB8, NUDT1, TNC, SCGB1D2, AZGP1, RGS5, ESPL1, AKR7A3, PLA1A, FBLN1, DNASE1L3, BTBD2, TMSB15A, NDN,
MYB, CD79A, LYN, GNG11, FLNC, NME3, GPC1, FADS1, MACROD1, CLGN, ACTC1, PTP4A2, PRR7, ALDH1A1, SCGB2A1, ITGAE, CKM, FABP6, ADCY2, INTS1, MRPL12, TIMM22, NDUFA5, APOC1, RAI2,
ACSL1, PTTG1, MIOS, MUC5B, THUMPD1, CENPM, GSE1, TNNC2, ZNF652, IL7R, TMT1A, CEBPA, SCARB1, SUN1, NUSAP1, CCDC81, RAP1GAP, H2AZ2, TST, NPM3, PCYT2, PLCL2, SCD, TSPO, RARRES2,
ATP2A3, TNFRSF14, SLC44A4, WDR7, MAOA, PIMREG, GRHL2, NR0B1, OVGP1, AMT, PRC1, CD40, EMP3, TGM3, MYL11, S100A4, REG1A, CD48, DPM3, MGP, MYH2, SLURP1, RASGRP2, HMGN4
